Organism: Homo sapiens
Source: Enrichr library RNAseq Automatic GEO Signatures Human
Set type: genes differentially expressed between conditions of a GEO RNA-seq study

Up-regulated or higher (250):
ABL2, AC010970.2, ACTB, ACTG1, ADM, ADRM1, AHSA1, AKR1B1, ALDOA, ANXA1, ANXA5, ATF4, BAG3, BRD2, BTF3, BUD31, CACYBP, CAVIN1, CBX4, CCN1, CCN2, CCT3, CCT4, CCT7, CDKN1A,
CFL1, CH507-42P11.8, CKS2, CLK1, CLTA, CLU, COTL1, CSRNP1, CTSD, DDIT3, DEDD2, DNAJA1, DNAJB1, DRAP1, DUSP1, DUSP5, DYNLL1, EEF1A1, EEF1B2, EEF1D, EEF1G, EEF2, EIF1, EIF1AD, EIF3B,
EIF4A1, EIF4A3, EIF5A, EIF6, ENO1, FAM53C, FAU, FKBP4, FLNC, FOSL1, FTH1, FTL, GADD45A, GADD45B, GAPDH, GCLM, GLA, GPX1, GSTP1, HBEGF, HLA-A, HLA-B, HMGA1, HMOX1, HPCAL1,
HSP90AA1, HSP90AB1, HSPA1A, HSPA1B, HSPA5, HSPA6, HSPA8, HSPA9, HSPB1, HSPD1, HSPE1, HSPH1, IER2, IER3, IER5, JMJD6, KDM2A, KLF4, KLHL21, LGALS1, LMNA, MAFF, MAFG, MAP1LC3B, MAP2K3,
MAP3K14, MIDN, MRPL18, MT2A, MTCH1, MYL6, NME2, NQO1, NUDC, NXF1, OAZ1, ODC1, OSER1, OSGIN1, PEA15, PFN1, PKM, PLIN2, PLK2, PNP, PPIA, PPIF, PPP1R15A, PRDX1, PSAP,
PSMA7, PSMC3, PTBP1, PTGES3, RACK1, RBM23, RPL10, RPL10A, RPL11, RPL12, RPL13, RPL13A, RPL14, RPL15, RPL17, RPL18, RPL18A, RPL19, RPL21, RPL23, RPL23A, RPL24, RPL26, RPL27, RPL27A,
RPL28, RPL29, RPL3, RPL30, RPL31, RPL32, RPL34, RPL35, RPL35A, RPL36, RPL36A, RPL37, RPL37A, RPL39, RPL4, RPL41, RPL5, RPL6, RPL7, RPL7A, RPL8, RPL9P8, RPLP0, RPLP1, RPLP2,
RPS10, RPS11, RPS12, RPS13, RPS14, RPS15, RPS15A, RPS16, RPS17, RPS18, RPS19, RPS2, RPS20, RPS21, RPS23, RPS24, RPS25, RPS26, RPS27, RPS27A, RPS28, RPS3, RPS3A, RPS4X, RPS5,
RPS6, RPS7, RPS8, RPSA, S100A4, S100A6, SAA1, SACK1G, SERPINE1, SERPINH1, SERTAD1, SGK1, SH3BGRL3, SLC1A5, SLC3A2, SLC7A5, SNRPB, SOD1, SQSTM1, SRSF3, SRXN1, STIP1, STX3, TCP1, THBS1,
TMSB10, TMSB4X, TNFRSF12A, TPI1, TPT1, TRA2B, TRIM16, TRIM16L, TRIM26, TRIM28, TUBB4B, TXN, TXNRD1, UBA52, UBB, UBC, UBE2S, UPP1, VCP, VPS37B, YBX1, ZFAND2A, ZNF473, ZNF622, ZYX

Down-regulated or lower (250):
NOTCH2, CAV1, DLG1, UHMK1, ARHGEF28, PRKDC, CDCP1, AHNAK, DOCK9, LDLR, MCFD2, IPO7, EDIL3, MAP1B, PHF10, SMC4, CSE1L, TNS3, FAT1, MT-ND1, CD46, NCAPG2, FN1, ARHGEF12, PTPRG,
ARHGAP21, ANKRD28, CUL4B, USP9X, AHNAK2, ADD3, NT5E, TTC3, KPNB1, NUCKS1, KIF20A, NSD2, PCNT, CTNND1, MORC4, ARHGAP29, BUB1, APPL1, MT-CO1, USP24, MAP4K4, XPO1, NAV2, EIF4G3, MT-CO2,
PCYOX1, ACTR2, CPNE3, MT-CO3, AP2B1, CIT, SCRN1, SVIL, ITGAV, CDH11, KIF11, DSP, DCBLD2, CCND1, SSR1, KIF5B, MT-ND4L, CKAP2L, GALNT7, CRIM1, ATP2B4, MYH10, IL6ST, ASAP2, CDC42BPA,
SEMA3C, TGFBR2, CD2AP, WDR11, TAOK1, ATAD2, SLC39A10, NBPF19, PRKAR1A, DEK, DOCK5, HP1BP3, MED14, GTF2I, TGM2, NCKAP1, MAP4, MT-ND4, PDS5A, YWHAZ, DYNC1H1, TMEM123, LBR, AP000769.1, BIRC6,
DNMBP, OSMR, MT-ND3, CREB3L2, PJA2, MT-ATP6, LAMA5, HIF1A, PBRM1, CEP55, OSBPL3, CTNNB1, LAMB1, ADAM10, CKAP5, NCAPD3, TOP2A, LPIN1, PHF3, MACF1, MBNL1, MTRNR2L8, DST, ITGA2, MTRNR2L12,
SMARCA1, BUB1B, CAST, IQGAP3, ITGB4, CKAP2, MT-CYB, SLF2, SLC38A1, CDC50A, CENPF, DLGAP5, MT-ND5, ADAM9, ITPR3, TMPO, RHOBTB3, SCD, TANC2, CLIC4, PRP4K, OSBPL8, HSP90B1, MSH2, HUWE1,
IQGAP1, NCAPD2, PXDN, PNN, ITGA6, ECT2, BCLAF1, PTPN14, FAM111A, TRIO, ICAM1, MYOF, MYH9, SPTBN1, ANLN, PDP1, TMEM245, KNTC1, OGFRL1, BIRC3, DNAJC10, FZD6, RALGAPB, SEPTIN7, GNB4,
CEP250, CNOT1, SLC25A37, ANKIB1, NRP1, TFRC, MT-ND2, PTPRM, DOCK7, SRPK1, VCL, ITGB1, OGT, POGLUT3, MKI67, KMT2A, NIN, SLC25A24, CXCL1, MYLK, MTRNR2L1, TEAD1, TCAF1, PODXL, SMCHD1,
RNF213, ARFGEF2, CSDE1, RANBP2, C3, PARP4, MT-ND6, SEC23A, COL12A1, RAD21, SRSF10, SEPTIN10, PLEC, ADGRF5, SMC1A, NNT, BBX, AFAP1, DSG2, EGFR, YAP1, NIBAN1, MET, TNFAIP2, HEG1,
PTPN11, GNG12, CEP170, PRPF8, NFE2L3, LMAN1, NBPF14, RAI14, SPTAN1, ERO1A, NUP205, SMURF2, UBR5, CAPN2, FSTL1, ZBTB38, DDX17, CD164, CPD, FLNA, PTPRJ, C6orf62, EHF, RASA1, ALCAM

Gene list: Covalent Rho Family Migration GSE106605 1
Study: GSE106605
